Gene set: Fluprostenol
Species: Homo sapiens
Database: Enrichr library LINCS L1000 Chem Pert Consensus Sigs
Set type: genes differentially expressed after treatment with a drug or compound
Resource: https://maayanlab.cloud/sigcom-lincs/#/Download

Up-regulated or higher (249):
SCD5 PGBD5 TM4SF1 USP7 SPRR1A HPGD CD36 DSP RAB15 GTPBP8 ZBTB18 CA12 POLR2I TRAF5 CD200 ZMYM2 PSMA7 SCGB2A2 ADORA2B AMIGO2 NLK GGH ALB PERP DHCR24
EPB41L4B TRIM29 HACD1 SRGN S100A2 PDLIM1 SLC2A1 LOX KPNA3 COG2 MREG CRISP3 PPP1R16B CIAO3 CCDC69 TLK2 SLPI RPS4Y1 CYP51A1 E2F5 SPINK5 TYRP1 TOP2A CLIC4 SDC1
SEPHS1 ST18 RIPK4 CSTA DNAAF5 KLK6 PI3 MRPL9 KRT15 HS2ST1 CST7 CCNA2 MRPL11 LYN ID4 NAT1 LBP ADARB1 MCAM TRIP10 VTCN1 PPP1R1A CRABP2 AQP3 RAB5IF
SLC27A3 TP53BP2 GNAI1 SLC25A13 ACAT2 SCAND1 CCND1 ERBB4 BASP1 PTGDS GPX2 CD58 AKAP1 YTHDF1 CPB1 HK2 PUF60 SORBS2 AUTS2 NXT1 PROM1 DLD APOC1 KRT14 TRIP6
CALML3 KRT6B TSPAN6 INAVA NOP56 FABP4 SQLE MGLL ZNF512B ZNF395 MARCKSL1 CLEC2D AK4 SERPINB3 MECOM SLCO4A1 RELN KRT5 DYNLT1 KRT17 NUAK1 CASD1 MUC5AC SPRR1B KRT16
CXCL12 JAG1 SLC75A1 ZNF423 TPM4 FZD2 SLAMF7 SPRR3 IRF4 NOL11 VSNL1 CYTL1 ALDH2 FSCN1 ANKRD6 CCNE2 DDX21 G0S2 EREG ANKRD46 BICC1 S100A7 VPS72 LAPTM4B ELN
HACL2 PCNA TRMT11 SLC38A1 PPARG SERPINB5 AGT SERPINE2 IL1RN CPA3 PPP1R3C PLIN1 CILP ITPR1 SUPV3L1 SUB1 STX7 GPR171 SLC16A6 GLA SLC25A46 CENPB HOPX CCNC EPHA2
FABP5 PLK1 SNRPA1 CDS2 WTAP KANK1 NDRG2 SCD ELOC RAD54B ENC1 AKR1C3 CALM3 ITGB1BP1 UGDH SNRPG MARCKS PDE2A TSPYL5 CHD7 CLDN10 KRT13 FERMT2 TES SCYL3
MET PXDN SHB EPB41L1 CYP1B1 PMP22 HLA-DQA1 TCF4 FGG CHI3L1 PPIF RIDA RBP4 B4GALT5 SNAI2 TFRC FGB MRPL13 RBPMS GINS1 S100A8 SUZ12 CAAP1 MYCBP DBF4
FLG ESF1 NAMPT SOX9 CTSZ TNS3 RPA3 SRC COXFA4 C1GALT1 PRKD3 PALB2 DHRS2 MYB BCAR3 RRAGD TP63 CD52 MOK IPO13 ASPH KRT6A DSCC1 S100A9

Down-regulated or lower (241):
PENK, LAMP3, COL1A2, IL13RA2, ITGA4, MSX1, ROBO1, CD93, TSPAN13, FXR1, IL33R, CSF1R, E2F2, JAM3, CST1, PLA2G15, TARP, KLK3, ALDH1A2, SH3YL1, BSG, TUT7, TMPRSS2, NR4A1, SPON2,
RAD23B, TMT1A, SMPX, NELL2, TMSB15A, CHP1, VAMP8, TNNC2, DKK2, LTA4H, CSAD, MTMR11, KLHL21, TSPYL1, NPIPA1, EIF2S3, OLFML3, EGR3, ITGAM, CSGALNACT1, FIS1, CRAT, BAG6, MBNL2, ISG15,
MLPH, FOSB, SFTPB, HERPUD1, R3HDM2, AKR7A2, SLC1A1, PLCB3, BIRC2, SI, IFRD2, FOLR1, PCSK1N, RAP1GAP, WDR45, ARG2, DDIT4, PER1, CALCOCO1, HTATIP2, NFATC3, TNNC1, BTG2, LETMD1, NR4A2,
IL1R1, TNNT1, NR0B1, MORC4, COL16A1, NAV3, TRIM58, TBX3, SAT1, MATN2, MT1F, EPB41L3, APLP2, CYBB, CDIPT, CLGN, GPNMB, CDC45, DGLUCY, ATP8A1, PBX3, BEX3, ACTN2, XYLT1, LAMA2,
NMRK1, TXNDC9, MS4A6A, PLPP1, KLK2, MT1H, ITPR3, IFITM1, OSR2, SEZ6L2, PEG3, TXNIP, ACTA1, NLGN4X, OAS2, ITGB3, RNH1, DDX17, CD55, HSPA1A, ACADVL, CALCOCO2, SLC11A2, CD163, GREB1,
MX1, CLDN7, NAAA, P4HTM, MPPED2, GNG10, MMP3, SORD, COG5, SLC25A37, NBL1, LRP4, FCGR2A, IFI27, COLEC12, GNAQ, MT1E, IFI6, P4HB, IGF2BP3, COL21A1, RCBTB2, SHOX2, PRKACB, VPS28,
CCDC86, CD99, ATP6V1E1, UBA1, CKM, CAMK2N1, LEF1, ABCG2, MARF1, PLD3, EMP2, BMP2, ITGA10, SLC44A4, MME, MT1M, NUPR1, TMEM255A, SELENOP, TPBG, CREB3L2, HSPA8, SIDT2, RNF144A, MAB21L2,
BANK1, SLC25A36, PLA2G2A, PCSK1, DPP4, LILRA2, DST, TPP1, WDTC1, GOLGA3, STEAP1, CRK, SELENBP1, VAT1, PFKM, ZNF331, ECHDC2, MT2A, TCIM, EPCAM, PCSK5, PDK4, AHNAK, PLSCR3, CTTN,
HMGA1, TRPM4, PI4KA, ZSCAN18, MNT, DIRAS3, OGN, MAOA, ACOT7, MKNK2, MKRN1, MT1HL1, RGCC, ATP6V1B2, TRIM36, ERAP2, MYL1, IRS2, SKAP2, MGP, HMOX1, SERPINB6, ARHGAP6, AKAP12, SFRP1,
RNF167, CYB5R3, CRISPLD2, ABCA3, RAMP1, KLF6, CDC20, LAMA4, MAFB, PSAP, MT1G, TNFRSF21, LTBP3, MYH3, PPP1R15A, NEFH
